Gene list: LJP009 HA1E 24H-PD-0325901-0.12
Species: Homo sapiens
Database: Enrichr library LINCS L1000 Chem Pert
Set type: genes differentially expressed after treatment with a drug or compound
Resource: https://clue.io/

Up-regulated or higher (33):
ASS1, BIRC3, BLNK, C6orf62, CCL5, CCR7, CD46, CLU, CSTA, CXCL10, CXCL11, CXCL9, DDX3Y, DSP, DUSP1, F12, HSPA2, IDE, IFI27, IFITM1, LAMC1, LCP1, LEF1, MBNL1, NGRN,
NRIP1, PIR, SLC7A11, SST, STAT1, TBX2, TMOD1, TRPM4

Down-regulated or lower (26):
ACAA1, ACD, AKR1C3, AZGP1, CHMP4A, CHN2, COL4A5, CPA3, CRK, CYTL1, DDX10, EIF5A, ENC1, GLRX, HNMT, IGF1, IPO13, LPCAT1, MAN1A1, RARRES1, RGCC, SERPINA1, SFRP1, TBX3, THBS1,
XIST
